# CEBPA KD MOUSE GSE55760 CREEDSID GENE 2883 DOWN

Organism: Mus musculus (genes given as human orthologs)
Source: ChEA3 benchmark signatures
Content: genes that go down after a single transcription factor is knocked out, knocked down or overexpressed (GEO study)

Genes (292):
MIF, LAPTM5, IRF2, CSK, ORC6, SERINC3, PPIF, PIP4K2A, IMPDH2, HIRIP3, DNMT3B, HP1BP3, PRKACB, CCT8, RPL18A, AHSP, UQCC2, SASH3, CCT3, PLEK, GP5, ITGA2B, PCBP1, HINT1, NDUFA7,
ATP5IF1, MAPRE1, H2AC15, SNRPF, PSMB10, UBE2L3, FTH1, HSD3B7, EIF1, RPL41, ABHD16A, PRMT1, FAM78A, IFITM3, PLEKHA2, AQP1, PABPN1, MATR3, RPLP2, PSMD4, LY6E, SZRD1, PLRG1, UBA7, ATAD3A,
ENDOD1, CLIC1, DDX21, FARSB, EMP3, PLSCR1, PPP2R1A, RIPOR1, SNRPD3, SIRT3, NOC2L, NLRP6, PRR13, MSH6, PPP3CB, SLC25A5, FKBP8, CD9, ZYX, TRIM28, RAB8B, PARK7, DDX39B, HECTD1, UROD,
TMEM109, EIF3D, SBDS, SFXN1, CDCA7, EIF3L, PURB, PTPN6, ACSS1, RFC2, PRKAR2B, PUF60, BTK, DCTPP1, TREML1, TMEM176B, WBP2, PRKD2, POMP, EIF3I, ATP5MC2, EEF1B2, LDHA, F2R, SRSF7,
BANF1, CALM3, EIF4H, TGFB1, GALK1, PSMA4, ZRANB2, GOLM1, RPS19, SH3BGRL3, DAZAP1, HNRNPC, G3BP1, PSME3, RPS13, H2AC20, NOP56, PSMA7, GARS1, CETN3, PFN1, CDV3, PSMB9, CTNNA1, NEDD8,
IFITM1, RPL34, LGALS3BP, RPS11, CENPA, PHACTR4, MKNK2, PRKAR1A, CDK4, CLIC4, TNFAIP1, EIF3F, TMSB10, LITAF, NR1I4, RPS5, RPS7, PPA1, KLHDC2, RPL12, MAP2K3, PSMD13, NFE2, SNRPD2, SAP30,
WAS, EEF2, THUMPD1, MNS1, SLC2A3, PBK, RPL31, UBA52, HNRNPA0, PRDX2, LMNA, TAL1, MCTS1, POLR2L, RPL27A, MLF2, FERMT3, RPA1, RPS12, LGALS9, SUDS3, HSP90AB1, NECAP2, SLC24A3, NACA,
CSRP1, DOK2, PON2, MRPL23, MTA3, CD81, SF3B2, NIBAN2, RPS14, SRSF5, GTPBP4, FADS1, RPS4X, CISH, GFI1B, RAP1B, IGFBP4, RCL1, PSME1, CDK6, FKBP4, NSMCE1, ERH, SNAP23, RPL19,
PSMB8, ZNRD2, RPS3, MFGE8, SAMSN1, RPL36A, SMAP2, LMNB1, CSNK1E, JPT1, EIF3G, PRDX4, CCT4, RPL38, H3-3A, H2AC12, ALAD, RPL3, PRNP, RASA1, HDGF, H2AZ1, SNRPD1, DCTD, RPL10A,
NUDC, SAMD14, LPXN, MCM5, RPS15, SCIN, B2M, PPID, BLVRB, NME1, CCT6A, SNHG12, MTCH1, IER3, EIF5A, GMPR, CDT1, DCAKD, EEF1G, RSL1D1, VAMP8, H3-3B, LYPLA2, PTTG1IP, SMARCD2,
CCND1, RPLP1, NUP62, HMGN1, MUC13, BRIX1, UBB, FZR1, CASC3, NAP1L4, IFI27, LRP12, LAT2, RPS9, UBL5, RPL27, PIP4P1, IFITM2, ORMDL3, LMO2, CYB5B, PDAP1, SIPA1L1, NUP210, LARS1,
PRDX1, LDB1, CD52, NAA10, RELA, NME2, UQCRH, ELOB, STAP1, RPL26, PRPF19, TEX30, RPS25, UBXN1, PF4, CMAS, HSD17B10
